# XRCC5 (DataSet_02_159)

Organism: Homo sapiens
Source: KnockTF
Method: differential expression after knockdown or knockout of a transcription factor or cofactor; direction is not given

Most changed genes, in the source's order (500):
TNFRSF6B, LSAMP, MLLT3, LRIG1, ZNF385B, GREB1, WDR64, KNDC1, ARK2C, EBF1, CLVS2, FNTB, GRIA2, KLF2, IQCF3, MX1, MYO1A, PIK3R5, GPR61, LYNX1, NEU4, ACSM2B, ADCY2, PHEX, FAT3,
ZBTB8A, CABLES1, PRDM16, SLC4A9, FRY, ADAMTS12, KLHDC8A, MYO7B, RTKN2, FAM9C, KIF19, GAB4, LOC100268168, WWC1, RBMXL2, GTF2A1L, SLC6A13, FBLIM1, CSMD3, ALS2CL, NPB, MTUS1, CDH15, NR5A1, XKR9,
HOOK1, YBX2, PLEK, CRIM1, PRSS12, SYNPO2, ZNF829, HSPB7, DCDC2B, SATB1, ATP1A2, LARGE1, ERC2, ARSL, TPPP2, HAL, RAG2, CATSPERE, ABLIM1, PDGFRB, OR4F21, FADS6, LOC153910, RRAGD, ARHGEF10L,
PSD3, MN1, TFAP2E, DMRTC2, ASB16, HSPA12A, GRAMD1B, RNF144B, SORL1, TNFRSF11A, PLEKHA6, DRD2, TKTL2, PPP1R3A, PDLIM3, STOX2, SERPINB2, TTC23L, LTF, CPA5, MGAM, EEPD1, PIGY, GDF1, TMPRSS15,
ZSWIM5, CSF1R, SARDH, MATN2, PDE1C, KLK7, TRIM29, ARHGEF5, HAS1, CDO1, MYO10, MYOZ3, ARNT2, RGMB, CCDC149, PCBP3, LCN12, MAGED4B, ADAM22, BST1, ACP5, SH2B2, TNFSF13, NPR1, SLC22A15,
PLXNA2, CLDN23, SPMAP2, KCNJ15, EBF4, CRYBG1, GUCY1B2, CPNE5, THAP10, IFIT5, AK5, ABI3BP, CADM3, FAM153A, ZNF556, FGFR1, INPP4B, IRX4, SH3BP4, CXADR, NBEA, GNMT, ASB15, LIF, H2AC12,
TAC1, MAPK8IP2, ANKRD44, CAMK2A, COL20A1, CGB2, RUNDC3A, OGFRL1, FRAS1, RBMS1, ABCA9, PTPRN2, SCARA5, SP7, SYN3, GPNMB, IFIT1, MTUS2, LRFN3, ATP6V1C2, BRSK2, NR3C2, ADRA1D, CAPNS2, ST6GALNAC2,
MYRIP, FAM78B, ARMC3, PTGR1, INCA1, LOC100129138, LTA, LOC100130950, TEX101, DPYSL4, MMP25, IFFO1, MAGEA10, EPHB2, GASK1A, NLGN4X, ZC3H11D, COL8A2, DISP3, PLAC8L1, CD4, STPG4, EML5, MYBPC2, MCF2L,
RGS18, KRT2, ZFP2, RPPH1, TMEM100, KCNK2, TWIST1, PGLYRP4, B4GALT6, ATP5F1EP2, DAB2IP, SAMD14, DOCK10, SLC23A1, CFB, MAMLD1, ANO2, LZTS1, CNGB1, CARMIL1, CADPS2, CPE, ATP8A1, SOX4, MCHR1,
SMO, TMEM132B, FAM171B, SLC25A48, KCNMA1, GRHL3, ALOX12B, CARMIL3, SBK1, DGCR5, GOLGA8IP, SERINC4, SPACA3, APC2, CHST15, PRKN, IL15, C20orf144, KLHL10, SYNPO2L, TPRXL, SLC2A10, TNFSF10, LOC653712, CA14,
CEBPA, TNFRSF9, AQP9, CHST3, FBN3, VSNL1, SLC17A8, BEGAIN, ASCL2, SLC9A7, TNNC1, DPYSL5, H2BC20P, ANKRD33, CHRNB4, MYOD1, SOX15, NHSL1, DNAJB13, ENPP1, TMEM40, BIK, TRIM73, SUSD4, CXCL10,
ROBO1, EPS8L3, RUNX3, PNPLA3, LGALS4, MEI1, MPO, KLF8, CALCA, FLVCR2, SYCP3, DUOXA1, TDRD9, SERPINB8, EVPL, CSDC2, THSD4, ZNF492, PCDHGA7, VENTXP1, VNN2, UACA, COL9A1, NKD2, OLAH,
CNFN, FOXD3, PCDHGB5, C10orf95, NFASC, SCN5A, H3C13, PHETA2, KCNA7, GSTT2B, FSIP1, RTL5, GSTA2, H1-5, SYNE2, C14orf39, OLFML3, GPX1, SLCO3A1, ADAMTS9, PCDHGB2, CLMN, H2BC3, PCYT1B, IL13RA2,
DMGDH, LPO, HBB, MTRNR2L8, PKD2, CREB3L3, SAMD9L, TDRD6, LIPA, MAT1A, CAPN3, DRD4, RASGRF1, SLC16A6, SLC16A4, TMEM139, ALCAM, FAM106A, PRAP1, TRDN, TNFRSF4, PITX3, TMEM132A, SDK2, COL5A3,
ATP8B1, HHLA2, IGFBP5, CRISPLD1, ABCC11, XG, TRPV5, EDA2R, PRAM1, HEY2, GREB1L, NPHP1, ALDH1L1, ADAMTS16, RBM46, LGI2, RSPH10B, FBLN2, PTPN13, F2RL1, ABTB2, NLRC3, KLHL30, TNFRSF10D, MCTP1,
CTAGE10P, CAMK1D, GRIN2A, MRGPRX2, SLIT3, POU3F1, COL4A6, GIMAP1, OR13A1, ADAMTS10, GCNT2, SLC39A5, AQP7, ACOT2, FAM186B, LOC730102, NLRP11, NRXN2, RBM44, NPW, GABRA2, AKR7L, TXK, HNF4A, JAG1,
KCNT2, DSG3, MUC20, DOCK5, SSPOP, BCHE, TANC1, PRKCG, DDX43, GDF2, NPDC1, CARINH, OR1F1, SYT13, RRN3P2, KCNIP3, PRSS50, CDH12, CLEC4A, CCDC146, FAM194C, GSDMA, EVI2B, TRAF1, CTHRC1,
KCP, RASD1, CCKBR, CCN6, GABRG2, SIGLEC9, CIDEB, MMRN1, ETNK2, SLC26A7, SUN3, FGG, CCNI2, LINC03124, MSR1, TRIM2, EPB41L4A, UCN2, SPARCL1, HTRA3, GDAP1L1, ARHGEF17, TCF24, NRN1L, USH1C,
MEFV, THBS4, TINAGL1, CASQ1, CYGB, CXCL1, UBTD2, TMIE, CIMIP2A, SBSN, ARC, LOC440700, QRICH2, CCDC144BP, DHRS9, PJVK, ENAH, ARTN, MYO1H, GPR183, PI16, COL7A1, ARHGAP10, CYP1A1, EGR3,
MUC12, OSM, SLC22A17, CRYBB1, LIAT1, KLHDC1, DTNB, ITIH4, GADD45G, EPO, TRPM1, KCNH3, VLDLR, ASTN1, FREM1, BGN, TSTD1, SCRT1, CSF3R, CLUL1, TMC4, OAZ3, ZNF578, ULK4, LOC440028
